SYNCRIP OE human GSE4209 sample 109
Homo sapiens, Enrichr library Gene Perturbations from GEO

Study: GSE4209
Set type: genes differentially expressed after knockdown, knockout, mutation or overexpression of the named gene
Resource: http://www.ncbi.nlm.nih.gov/geo/

Up-regulated or higher (131):
- UPP1 (uridine phosphorylase 1)
- IFRD1 (interferon related developmental regulator 1)
- CRNKL1 (crooked neck pre-mRNA splicing factor 1)
- NYX (nyctalopin)
- H2BC12 (H2B clustered histone 12)
- FTL (ferritin light chain)
- ERN1 (endoplasmic reticulum to nucleus signaling 1)
- RSL24D1 (ribosomal L24 domain containing 1)
- ABCA7 (ATP binding cassette subfamily A member 7)
- ITGA5 (integrin subunit alpha 5)
- PMCH (pro-melanin concentrating hormone)
- AARS1 (alanyl-tRNA synthetase 1)
- TXNRD1 (thioredoxin reductase 1)
- HSP90AA1 (heat shock protein 90 alpha family class A member 1)
- FTH1 (ferritin heavy chain 1)
- HOXA5 (homeobox A5)
- CHORDC1 (cysteine and histidine rich domain containing 1)
- CLDN15 (claudin 15)
- PIR (pirin)
- SLC38A2 (solute carrier family 38 member 2)
- BSCL2 (BSCL2 lipid droplet biogenesis associated, seipin)
- NEAT1 (nuclear paraspeckle assembly transcript 1)
- STARD8 (StAR related lipid transfer domain containing 8)
- H2BC12L (H2B clustered histone 12 like)
- H2BC9 (H2B clustered histone 9)
- SOD1 (superoxide dismutase 1)
- DNAJB1 (DnaJ heat shock protein family (Hsp40) member B1)
- DLST (dihydrolipoamide S-succinyltransferase)
- OR5I1 (olfactory receptor family 5 subfamily I member 1)
- ASS1 (argininosuccinate synthase 1)
- OR10H3 (olfactory receptor family 10 subfamily H member 3)
- DNAJB2 (DnaJ heat shock protein family (Hsp40) member B2)
- KRT36 (keratin 36)
- MLPH (melanophilin)
- PTOV1 (PTOV1 extended AT-hook containing adaptor protein)
- FCMR (Fc mu receptor)
- GUCY2F (guanylate cyclase 2F, retinal)
- RPS27L (ribosomal protein S27 like)
- PFN2 (profilin 2)
- CDK2AP2 (cyclin dependent kinase 2 associated protein 2)
- DDX17 (DEAD-box helicase 17)
- H2AC6 (H2A clustered histone 6)
- EIF4A2 (eukaryotic translation initiation factor 4A2)
- UBFD1 (ubiquitin family domain containing 1)
- PEX6 (peroxisomal biogenesis factor 6)
- LY9 (lymphocyte antigen 9)
- NQO1 (NAD(P)H quinone dehydrogenase 1)
- VAT1 (vesicle amine transport 1)
- TM6SF1 (transmembrane 6 superfamily member 1)
- HERC2P9 (HERC2 pseudogene 9)
- INTS8 (integrator complex subunit 8)
- GCLM (glutamate-cysteine ligase modifier subunit)
- SGK1 (serum/glucocorticoid regulated kinase 1)
- PTGES3 (prostaglandin E synthase 3)
- ASF1A (anti-silencing function 1A histone chaperone)
- MYC (MYC proto-oncogene, bHLH transcription factor)
- HNRNPH3 (heterogeneous nuclear ribonucleoprotein H3)
- IGHV3-48 (immunoglobulin heavy variable 3-48)
- CST7 (cystatin F)
- TRMT2B (tRNA methyltransferase 2B)
- GNA13 (G protein subunit alpha 13)
- RAB8B (RAB8B, member RAS oncogene family)
- MAS1 (MAS1 proto-oncogene, G protein-coupled receptor)
- TMEM59 (transmembrane protein 59)
- HSPA1A (heat shock protein family A (Hsp70) member 1A)
- CEPT1 (choline/ethanolamine phosphotransferase 1)
- ABHD4 (abhydrolase domain containing 4, N-acyl phospholipase B)
- TMEM140 (transmembrane protein 140)
- RFPL3 (ret finger protein like 3)
- SSR3 (signal sequence receptor subunit 3)
- RPL38 (ribosomal protein L38)
- EVI2A (ecotropic viral integration site 2A)
- CEBPB (CCAAT enhancer binding protein beta)
- H3C10 (H3 clustered histone 10)
- CITED2 (Cbp/p300 interacting transactivator with ED-rich tail 2)
- G3BP1 (G3BP stress granule assembly factor 1)
- HMOX1 (heme oxygenase 1)
- DNAJA1 (DnaJ heat shock protein family (Hsp40) member A1)
- ELF1 (E74 like ETS transcription factor 1)
- OPHN1 (oligophrenin 1)
- SNURF (SNRPN upstream open reading frame)
- SIGLEC15 (sialic acid binding Ig like lectin 15)
- IL7R (interleukin 7 receptor)
- CHAC1 (ChaC glutathione specific gamma-glutamylcyclotransferase 1)
- ERP29 (endoplasmic reticulum protein 29)
- CLSTN2 (calsyntenin 2)
- TXNIP (thioredoxin interacting protein)
- NXF1 (nuclear RNA export factor 1)
- TALDO1 (transaldolase 1)
- AHSA1 (activator of HSP90 ATPase activity 1)
- DNAJB4 (DnaJ heat shock protein family (Hsp40) member B4)
- TRMT1L (tRNA methyltransferase 1L)
- TRAT1 (T cell receptor associated transmembrane adaptor 1)
- FKBP4 (FKBP prolyl isomerase 4)
- BAX (BCL2 associated X, apoptosis regulator)
- IL17RB (interleukin 17 receptor B)
- HSPA1B (heat shock protein family A (Hsp70) member 1B)
- IVNS1ABP (influenza virus NS1A binding protein)
- LYZ (lysozyme)
- DNAJB9 (DnaJ heat shock protein family (Hsp40) member B9)
- KLF2 (KLF transcription factor 2)
- TXNL1 (thioredoxin like 1)
- ABCB6 (ATP binding cassette subfamily B member 6 (LAN blood group))
- IGK (immunoglobulin kappa locus)
- CBX7 (chromobox 7)
- PROZ (protein Z, vitamin K dependent plasma glycoprotein)
- SLC3A2 (solute carrier family 3 member 2)
- STT3A (STT3 oligosaccharyltransferase complex catalytic subunit A)
- PSORS1C2 (psoriasis susceptibility 1 candidate 2)
- SESN1 (sestrin 1)
- TRIM22 (tripartite motif containing 22)
- MYLIP (myosin regulatory light chain interacting protein)
- TMBIM6 (transmembrane BAX inhibitor motif containing 6)
- MEFV (MEFV innate immunity regulator, pyrin)
- GLIPR1 (GLI pathogenesis related 1)
- HDAC5 (histone deacetylase 5)
- CCDC88C (coiled-coil and HOOK domain protein 88C)
- LBR (lamin B receptor)
- ZBTB38 (zinc finger and BTB domain containing 38)
- HSPB1 (heat shock protein family B (small) member 1)
- PSAT1 (phosphoserine aminotransferase 1)
- ATF3 (activating transcription factor 3)
- H2BC5 (H2B clustered histone 5)
- RGS2 (regulator of G protein signaling 2)
- NR1H2 (nuclear receptor subfamily 1 group H member 2)
- TMEM260 (transmembrane protein 260)
- HSPH1 (heat shock protein family H (Hsp110) member 1)
- SCD5 (stearoyl-CoA desaturase 5)
- GSR (glutathione-disulfide reductase)
- MXI1 (MAX interactor 1, dimerization protein)
- FTH1P5 (ferritin heavy chain 1 pseudogene 5)

Down-regulated or lower (469):
IL12RB2, MELK, DDIT4, GTF2H5, GZMB, WDR7, PRDX4, MREG, NOL6, LYRM4, NACC2, PDLIM2, PSMB9, IL2RB, MRPL13, LPGAT1, MRGBP, LY75, ZNF512B, IL4R, RFC2, SYNCRIP, SNRPB, ASAP1, GNL2,
SLC27A2, XCL2, HEATR3, CCDC86, LRBA, C1RL, YEATS4, WARS2, CCNE2, SMYD3, ZYX, PGM1, CEP55, KIF15, CCNG2, ATP8B4, PCLAF, BCL11B, CDKN3, UCHL5, LIF, SWAP70, RFC3, DRAP1, UCK2,
SMS, CCDC91, CIB1, KRT1, RBPJ, TNFRSF1B, MPHOSPH9, PALM2AKAP2, PUS7, LINS1, KLF10, IDH2, PRPS2, CXCL9, VRK1, SLIRP, MCM3, IGFBP2, TMEM160, PRC1, ITGB3BP, MCM4, FANCI, RASA4, BRCA1,
WDR43, STAT1, KLHL7, TNFSF10, TSNAX, ADAM9, ASF1B, BARD1, XYLT1, POU2AF1, BCL3, POLE2, LTA, SPC25, RRM2, CENPB, TRIM44, DEF8, SDC4, TPRKB, HIVEP1, DPYSL2, DDHD2, PPA2, UCP2,
CCL17, ZNF83, IL4, LDLRAD4, TMEM165, GZMH, OSM, MGMT, ABAT, CENPN, NCAPG, MRTO4, TAPBPL, STK39, RCBTB1, KIF14, MRTFB, GINS2, CTSL, MEOX1, LINC00342, CDK1, TOMM20, ETFA, SLC30A9,
TAF2, PKIG, TOPBP1, SH2B3, PAAF1, TAX1BP3, HDAC4, LGALS3BP, OIP5, GMDS, EID1, MCM7, DOCK2, TPM4, TBC1D31, ABCB7, DPY19L4, DNAJC15, COQ2, EGR3, GGCT, BPGM, LOXL1, ACOT7, ZWINT,
HLA-DRA, CIRBP, LYN, GBE1, MTCH2, DPYD, PA2G4, PDSS1, UBE2E3, BUB1B, TASP1, PDIA5, ZBED2, KCTD9, RNF138, WDR70, PSMB10, ITFG1, MIS18A, CTSO, CEP83, TRIP13, GBP1, GINS1, ADK,
TESPA1, STAP1, ATRN, CUL2, UBAP2, ZNF23, MAD2L1, CDT1, PLAGL1, FEN1, NCAPG2, NUCB2, MSH2, CD74, TMA16, LONP2, BCOR, FAF1, DTL, DLEU2, CPPED1, DDB2, HSPA14, HSD17B8, CD69,
CTNNAL1, RRP15, PDSS2, PRMT1, KLRC3, TUBG1, TFB2M, DNAJC9, RMDN1, PAXIP1, RCOR1, ZNHIT6, IL26, TCERG1, MAPKAPK5, RNASEH1, GPATCH2, RBM3, CHMP3, MTX2, PDZD8, NSMCE4A, PSME2, IL2RA, MRPL23,
UEVLD, TESC, PFAS, TTK, PIK3C2A, IL5, MCM9, FAR2, GLYR1, ZNF267, CDC7, DMAC2L, FABP5, UNG, CRYL1, IFNG, AUTS2, EFHD2, TUBGCP5, HAT1, NIPSNAP2, CCL22, ZMIZ1, GZMM, CENPU,
MRPL19, CD72, IL18RAP, DPP8, MTPAP, GOLGA8B, TFRC, HLA-DMB, KLRC1, TRMT11, DERA, IPO4, FUT8, EBNA1BP2, KIT, P2RY14, RGS1, SUCLG2, NDC80, PMF1, AURKB, TMEM185B, LOC100506076, CTSW, KIF11,
DUSP4, MCM10, HLA-DPA1, XCL1, CD2AP, FLT3LG, CENPS, NUDT1, STIL, VPS13B, TIPIN, HCP5, LAP3, ZDHHC13, SMURF2, EZH2, MRPS28, LAG3, SPAG16, ORC1, PMM2, APOBEC3F, ZNRD2, HGSNAT, COTL1,
TMEM168, LMO2, FAM216A, MTHFD1, GK3, TOP2A, DDX60, MCM2, NIT2, PBK, RAB4A, HELLS, KLHDC4, RFC5, GINS3, VRK2, DCLRE1C, TRDV3, KNTC1, RSAD2, DENND1B, CHAF1A, CDC6, OAS3, CXCR3,
SECISBP2, CRYZL1, LSM2, CDKAL1, F2R, NUP85, SLC25A32, SMC2, CHST11, RASA1, TRAPPC13, LAPTM4B, CD7, RFWD3, MYO1D, NRIP1, EGR2, NXPE3, CCNB1, DHFR, SEH1L, MRPL12, SNRPD1, BAZ1A, EOGT,
TAP1, IFI44L, NUP58, CDC45, FTO, PRKDC, CHUK, GOLGA8A, GRAMD2B, MAFF, ZWILCH, PCCB, ANAPC10, AGPAT5, ERAP2, SNX10, TNF, AMY2B, RAD51AP1, C17orf75, WDR76, BATF, TMOD3, CHCHD3, PAK1,
CDC20, RASSF2, LOC100506935, ATXN1, KYAT3, GNLY, TNRC6B, GLMN, GPHN, TNFRSF11A, CHSY1, TUBGCP3, PSTPIP2, LSM5, EGR1, SACS, TLN1, PAK1IP1, BASP1, LANCL2, BCL2A1, ETNK1, NME1, PGAP1, BTAF1,
BANK1, GOLGA8H, ANKRD36, CMAHP, LIG1, TRAPPC2L, GGH, NIP7, MX1, SHCBP1, U2SURP, RBL1, CHEK1, RRM1, ECT2, LGALS9, POLA2, CEP15, CCL20, FANCL, DMXL1, IRF1, PKM, GSAP, MCM5,
BOLA2, FUBP3, FYCO1, UCHL3, AGL, SUMO3, THOC7, IL18R1, NDUFS1, DUSP2, PRMT3, USP32P2, CASD1, ASPM, PIGB, SAMM50, GCSHP5, STX8, HLA-DQA1, DHX35, ATAD2, CCR6, MKI67, CENPQ, TMEM97,
CRTAM, MRS2, DNA2, EXOSC10, SGMS1, NDC1, NUBPL, LIMA1, DLGAP5, PAICS, GZMA, EAF2, HNRNPH2, PSMB8, E2F8, IFT57, UROS, ACTL6A, TPK1
